# Taladegib

Organism: Homo sapiens
Source: Enrichr library LINCS L1000 Chem Pert Consensus Sigs
Set type: genes differentially expressed after treatment with a drug or compound
Resource: https://maayanlab.cloud/sigcom-lincs/#/Download

Up-regulated or higher (246):
UNC13B, KBTBD11, PSMC3, IMP3, CXCL14, CA2, POLE2, KRT8, SPON1, DIO2, SRM, HOXC6, SOX11, GJA1, HOXB6, STIMATE, CYB5A, NR2F6, ZNF586, BOP1, GAS2L1, RGS13, ANXA10, SERPINB9, UBE3C,
PLAAT3, APEX1, MEX3D, SIAH2, CST6, CTSZ, GALNT7, UBE2I, FGFR1, GLMN, MYH2, SERPINA1, PON2, TM4SF1, SLC16A1, EEF1A2, FEN1, VPS35, APOA1, ZBTB35, TFAP2C, TRIB3, FASN, TIMM17A, PDLIM3,
GUSB, LAMP5, NHERF1, CRIP2, ZDHHC6, AKR1C3, TWIST1, ELANE, HAVCR1, PRPF4, MSX1, PLCXD1, ADAMTS3, PIK3C2B, PRPF31, SCGB2A1, STIP1, NXT2, SOX17, ABCF2, LOXL2, COL5A2, MTCL1, DOK4, SUB1,
MMP2, LRIG1, PLXND1, MTRR, GPX1, STUB1, KCNS3, IDH3A, PPP1R13B, PUF60, FMO5, CD36, PANX1, ELAC2, GPAA1, TBL1X, ZNF107, IMP4, MYL2, RHOA, CDC6, ITGB1BP1, S100A10, TENT4A, SLN,
LRP2, LPCAT1, PCSK5, NUP85, ESR1, LYZ, MMP11, CD200, KCNE4, PBK, EZH2, PRMT5, CALML5, PSMD11, TPM2, HELLS, KRT7, CRAT, ORC1, CST1, NOTCH2NLA, HMOX2, CA3, MYOF, CDR2L,
LY6E, WASF1, CCT5, CSRP3, MRPL15, USP13, AIFM1, ACTB, ZDHHC11, FASTKD5, PTP4A3, HLA-G, NT5DC2, FLRT3, MTUS1, PLIN2, SAP30, EIF5A, AMDHD2, CCDC86, OXA1L, TNNT1, HOXB7, SLC34A2, GANAB,
RBFA, CDC45, RPP40, CERS4, JPT1, MYBPC1, HAT1, RBPMS, CST3, NGDN, METTL3, CGA, TMEM14A, LIMS1, KIF20A, DAPK1, RAB20, ACTN2, P4HB, TXNDC9, ZBTB18, IFRD2, FOXM1, CASK, APOC3,
GRIA2, NAT1, NOP56, RAB1A, DNAJA3, ADRM1, CRIP1, ANKRD28, UBIAD1, MAP7, SERPINB5, GATAD2A, NTS, TNFAIP6, EGLN3, GSTA4, GABRE, SCGB2A2, WNT5A, TEX10, TSPAN13, PLEKHM1, VCAM1, THAP11, CDK2,
IMPA2, KLHL23, MB, SRC, LMNB1, NSFL1C, SDHA, CTSE, TM4SF4, RET, DAXX, SLC30A1, PXDN, NPTX2, BRMS1, CUL1, SLC25A14, PTCH1, MYRF, SLC12A2, AGT, TMPRSS3, NNMT, TGFBI, PROCR,
FBXO11, RRP15, MAP4K4, CDCA3, INHBB, AADAC, SCGN, CAPN2, TAGLN2, SCGB1D2, KRT18, ATG3, BANK1, EDRF1, HOXC10, REEP1, PDZK1, CDC20, RBP1, NETO2, SNRPB

Down-regulated or lower (243):
ABCC5, ABCG1, ACP5, ACTA2, ADH1B, AHCY, AIF1, ALDH3B1, ALDH6A1, ALDOB, ALOX5AP, AMPD3, ANGPT1, ANXA4, AOC1, AOX1, APBB2, AREG, ASS1, ATF3, AZIN1, BAMBI, BASP1, BCL2A1, BEX4,
BIRC3, BTG1, C1S, C5AR1, C7, CALB1, CAPG, CASP10, CCL20, CCL5, CCN1, CCNG1, CD74, CD84, CDC42EP3, CDH1, CDH3, CDKN1A, CEMIP, CES1, CES2, CLDN7, CLEC2B, CLEC3B, CLEC7A,
CLIC2, CNN1, COCH, COG7, CRELD2, CRISPLD2, CRYL1, CSF1, CSTA, CTBS, CTSK, CXCL12, CXCL8, CYP1B1, CYP51A1, CYTIP, DCN, DCTD, DDIT4, DEFA4, DEFB1, DENND1B, DMXL1, DNASE1L3, DPEP1,
DSP, DYSF, FABP1, FAM171A1, FAXDC2, FBLN5, FBP1, FCGBP, FEZ1, FGR, FHOD3, FOSB, FXYD2, FXYD6, FZD6, GADD45A, GATAD1, GEM, GGH, GNAI1, GPER1, GPR137B, GPX3, HDAC9, HDDC2,
HLA-DQA1, HLA-DRB1, HLTF, HMGN4, HNRNPL, HSD11B2, HSPA2, HSPA6, ID3, IFRD1, IGFBP5, IGLL1, IKZF1, IL1B, INAVA, IPO13, ITGA4, IVNS1ABP, JAG1, KCNAB2, KCTD12, KLF11, KLHL24, KRT14, KRT15,
KRT19, KRT23, KRT5, KYNU, LAMP3, LBH, LCN2, LETMD1, LIF, LTBP1, LY75, LY96, MAL, MAOA, MAP1LC3B, MAP2K5, MARCKS, MFF, MICAL1, MMP12, MMP3, MOXD1, MRPS16, MS4A4A, MSMB,
MSMO1, MYB, MYH11, MZB1, NAMPT, NDRG1, NEBL, NMRK1, NOP53, NOTCH1, NT5E, NUPR1, NUSAP1, OARD1, OAT, ORAI3, P2RY13, P4HA1, PABPC3, PAH, PBLD, PBX3, PCDH9, PCK1, PCK2,
PCP4, PDGFRA, PDZK1IP1, PJA2, PLBD1, PLPP3, POLR2I, PROM1, PTGER4, PTGS2, PTN, PTPN22, PTPRK, PTPRO, RAB27A, RABGAP1, RARRES1, RBM47, RNASE3, RNASE6, RND3, RNF167, ROBO1, RPS4Y1, RPS5,
S100A7, S100A9, SAT1, SATB2, SCD, SCNN1A, SEMA3C, SERINC1, SERPINA3, SH3BGRL, SH3YL1, SLA, SLC30A9, SNAI2, SNCA, SORBS2, SPINT2, SQLE, SRPX, ST6GALNAC2, STAT3, TACSTD2, TCEAL4, TEK, TFDP2,
TGFA, THBS1, TIMP3, TM9SF2, TNFAIP3, TOR1AIP1, TSPAN1, TSPAN8, UMOD, VNN1, WDR45, YPEL5, ZEB2, ZFAND1, ZFP36, ZIC1, ZKSCAN1, ZSWIM8
